LY-2584702 (tosylate salt)_C-33 A
Homo sapiens, Harmonizome dataset Tahoe Therapeutics Tahoe 100M Perturbation Atlas

LY-2584702 (tosylate salt) perturbation in C-33 A cell line (Tahoe Therapeutics)

Set type: drug perturbation
Association: gene-drug perturbation associations by differential expression of gene following drug perturbation
Measurement: gene expression by RNA-seq

Increased expression (100):
- HSP90AA1 (heat shock protein 90 alpha family class A member 1)
- GAPDH (glyceraldehyde-3-phosphate dehydrogenase)
- ERO1A (endoplasmic reticulum oxidoreductase 1 alpha)
- SLIT2 (slit guidance ligand 2)
- PABPC1 (poly(A) binding protein cytoplasmic 1)
- SEMA3D (semaphorin 3D)
- ADGRG6 (adhesion G protein-coupled receptor G6)
- HSPD1 (heat shock protein family D (Hsp60) member 1)
- USP9X (ubiquitin specific peptidase 9 X-linked)
- P4HA1 (prolyl 4-hydroxylase subunit alpha 1)
- HSP90AB1 (heat shock protein 90 alpha family class B member 1)
- KTN1 (kinectin 1)
- PRKDC (protein kinase, DNA-activated, catalytic subunit)
- NR4A3 (nuclear receptor subfamily 4 group A member 3)
- LDHA (lactate dehydrogenase A)
- JMJD1C (jumonji domain containing 1C)
- UBR5 (ubiquitin protein ligase E3 component n-recognin 5)
- EEF2 (eukaryotic translation elongation factor 2)
- HNRNPU (heterogeneous nuclear ribonucleoprotein U)
- GJA1 (gap junction protein alpha 1)
- STAT1 (signal transducer and activator of transcription 1)
- VMP1 (vacuole membrane protein 1)
- ERBB4 (erb-b2 receptor tyrosine kinase 4)
- COL5A2 (collagen type V alpha 2 chain)
- TOX (thymocyte selection associated high mobility group box)
- EIF4G2 (eukaryotic translation initiation factor 4 gamma 2)
- SRRM2 (serine/arginine repetitive matrix 2)
- EEF1A1 (eukaryotic translation elongation factor 1 alpha 1)
- SMARCC1 (SWI/SNF related BAF chromatin remodeling complex subunit C1)
- EIF2AK2 (eukaryotic translation initiation factor 2 alpha kinase 2)
- RPL11 (ribosomal protein L11)
- ZNF608 (zinc finger protein 608)
- SOX5 (SRY-box transcription factor 5)
- RBPJ (recombination signal binding protein for immunoglobulin kappa J region)
- NFIA (nuclear factor I A)
- NR2F1 (nuclear receptor subfamily 2 group F member 1)
- ENO1 (enolase 1)
- SOX4 (SRY-box transcription factor 4)
- ARIH1 (ariadne RBR E3 ubiquitin protein ligase 1)
- SCD (stearoyl-CoA desaturase)
- NPAS3 (neuronal PAS domain protein 3)
- CADM2 (cell adhesion molecule 2)
- CDH18 (cadherin 18)
- DNAJC5 (DnaJ heat shock protein family (Hsp40) member C5)
- HNRNPA1 (heterogeneous nuclear ribonucleoprotein A1)
- TENM3 (teneurin transmembrane protein 3)
- VCL (vinculin)
- GNAS (GNAS complex locus)
- ARID2 (AT-rich interaction domain 2)
- TTC3 (tetratricopeptide repeat domain 3)
- FMNL2 (formin like 2)
- NPM1 (nucleophosmin 1)
- NCOR1 (nuclear receptor corepressor 1)
- IGF2BP3 (insulin like growth factor 2 mRNA binding protein 3)
- RAP1B (RAP1B, member of RAS oncogene family)
- DST (dystonin)
- CELF2 (CUGBP Elav-like family member 2)
- PTMA (prothymosin alpha)
- PGK1 (phosphoglycerate kinase 1)
- RPL17-C18orf32 (RPL17-C18orf32 readthrough)
- EIF3A (eukaryotic translation initiation factor 3 subunit A)
- SIK3 (SIK family kinase 3)
- LRBA (LPS responsive beige-like anchor protein)
- MLLT10 (MLLT10 histone lysine methyltransferase DOT1L cofactor)
- SERBP1 (SERPINE1 mRNA binding protein 1)
- DSCAM (DS cell adhesion molecule)
- ITGB1 (integrin subunit beta 1)
- EIF4G3 (eukaryotic translation initiation factor 4 gamma 3)
- PCM1 (pericentriolar material 1)
- UBC (ubiquitin C)
- UBR4 (ubiquitin protein ligase E3 component n-recognin 4)
- KMT2C (lysine methyltransferase 2C)
- SOX2 (SRY-box transcription factor 2)
- MED13 (mediator complex subunit 13)
- DEK (DEK proto-oncogene)
- BPTF (bromodomain PHD finger transcription factor)
- ALDH7A1 (aldehyde dehydrogenase 7 family member A1)
- KPNB1 (karyopherin subunit beta 1)
- RPLP0 (ribosomal protein lateral stalk subunit P0)
- NGLY1 (N-glycanase 1)
- ZFP36L1 (ZFP36 like 1 zinc finger CCCH-type)
- KIF5B (kinesin family member 5B)
- SHROOM3 (shroom family member 3)
- SLC2A3 (solute carrier family 2 member 3)
- PAFAH1B1 (platelet activating factor acetylhydrolase 1b regulatory subunit 1)
- RERE (arginine-glutamic acid dipeptide repeats)
- HNRNPK (heterogeneous nuclear ribonucleoprotein K)
- HNRNPR (heterogeneous nuclear ribonucleoprotein R)
- RLF (RLF zinc finger)
- MATR3 (matrin 3)
- PHLPP1 (PH domain and leucine rich repeat protein phosphatase 1)
- NBEAL1 (neurobeachin like 1)
- IPO7 (importin 7)
- NR5A2 (nuclear receptor subfamily 5 group A member 2)
- RPLP1 (ribosomal protein lateral stalk subunit P1)
- BCLAF1 (BCL2 associated transcription factor 1)
- RSRC2 (arginine and serine rich coiled-coil 2)
- NALF1 (NALCN channel auxiliary factor 1)
- SMYD3 (SET and MYND domain containing 3)
- NUP58 (nucleoporin 58)

Decreased expression (100):
MT2A VIM TPT1 RPL37A IGF2 RPS23 RPS29 FTL RPL31 TMSB10 RPS13 CTNNA3 NDRG1 SPARC RPLP2 HLA-B S100A6 ENO2 RPL9 FN1 FASN RPL38 HLA-A RPL36 SP100
RPL35A TIMP2 TM4SF1 HNRNPH1 RPS27 LMO7 TRIO CD44 EEF1D SQSTM1 RPL36A CHST11 IER3 TNFAIP3 CD55 BASP1 KDM4B AREG RUNX1 UQCRB CENPE RPS19 VEGFA DNHD1 NRF1
SERPINA1 ADM WDR27 KIF4A TOM1L2 IFITM3 LMNA FGFR2 LIMS1 RPTOR E2F3 STC1 MTCL1 HSPA1A HSPB1 IFI27 LAMA5 DNAJB1 S100A10 MTHFD1L DTNA MRPL51 ALCAM MAML2 CDCP1
TFPI2 LARP1B TGFBI RPL19 APOA2 RPS27A ASPM CTSD MYOF TIMP3 MRPS25 SLC38A2 SGMS1 IFI44 MON2 PRKG1 PLAUR RPS15 S100A11 ITPRID2 HDAC4 GPRC5A HSPA5 CDK1 CD63
